Organism: Homo sapiens
Source: Harmonizome dataset Tahoe Therapeutics Tahoe 100M Perturbation Atlas
Set type: drug perturbation
Association: gene-drug perturbation associations by differential expression of gene following drug perturbation
Measurement: gene expression by RNA-seq

Increased expression (100):
FLNB, PODXL, RPS3, PTMA, TIMP3, RPS8, TMSB10, KRT6A, B2M, BCL2L1, IGF2, RPS12, PRRC2C, ENO1, RACK1, GUK1, MEF2A, S100A10, RPL17-C18orf32, RPL23, RPL37A, RPL12, PLAT, RPS2, RPS6,
CALU, ITGA6, RPL11, RPS17, MORF4L2, ARL6IP1, SQLE, NRG1, KCNK1, RPL26, RPS29, YBX1, RPS27, RPS11, CNRIP1, MTSS1, RPL31, NACA, RPS24, RPL18, RPS4X, ATP1B1, DLGAP4, B4GALT5, S100A11,
RPL37, RPL36, PSMA7, HSP90AB1, ZMIZ1, RPN2, CAPN2, SEC61G, HSD17B2, MMP14, HSP90B1, RPS14, S100A2, TMF1, GARS1, MXI1, PTPRF, RPS23, PTP4A2, WSB1, THOC2, SET, EHF, RPL35, CD9,
DDIT4, IBTK, SPAG9, EIF2S2, CALR, RPS25, EPB41L1, RAB6A, LAMC1, PTPN1, FTL, RPL32, NDUFB9, RPL5, ANGPTL4, KLF7, ARGLU1, OCIAD2, ISG15, KMT2A, YWHAE, COX4I1, RPLP2, SAR1A, TM9SF2

Decreased expression (100):
LMO7 CD55 PDE4D CD44 GPRC5A DPYD MYOF SMAD3 NDRG1 INTS6 LOC112694756 H1-0 FNDC3B PALM2AKAP2 OSMR TOP1 MSN POTEF SLC38A2 LRRFIP1 NRIP1 GAPDH SLCO4A1 AHNAK SLC5A3
RIGI PHLDA1 MBNL2 BRIP1 MAML2 ZSWIM6 NFATC2 HERC4 MARCKS ABI3BP ZNFX1 RABGAP1L FBXO11 PDLIM5 MRPS6 ASH1L SYNE2 PRELID2 CDKN2A RUNX1 PARP14 CLU FTH1 ABL2 SAMD9
IFIT2 STAT1 ETS2 KCNMA1 NSMCE2 CAV1 PSD3 MACF1 ACTN4 RAB7A GNB1 SULF2 EGR1 SLC45A4 FN1 ITGA3 SLC35F3 PICALM PCDH1 CYB5R3 HNRNPA2B1 FOXP1 RASAL2 DDX60 HMGA2
EIF4G2 ECE1 FAF1 SETX MON2 SLC2A1 HSP90AA1 ERBIN IQGAP1 MT1X ASPH IFI44L MAGT1 CORO2A IFI16 RAB22A RAD51B CLEC1B AKAP13 CAMK2D ANXA1 JMJD1C IFIT3 TMSB4X STK24

Set: Bestatin_Hs 766T
Bestatin perturbation in Hs 766T cell line (Tahoe Therapeutics)
